Gene set: icSARA deltaORF6_12Hour_23365422_GSE33267
Species: Homo sapiens
Database: Harmonizome dataset GEO Signatures of Differentially Expressed Genes for Viral Infections
Study: GSE33267
Link: http://www.ncbi.nlm.nih.gov/geo/query/acc.cgi?acc=GSE33267
Set type: virus perturbation
Association: gene-virus associations by differential expression of gene following viral infection
Measurement: gene expression by microarray

Increased expression (300):
TMX2, FCHSD2, CYP4X1, IL11RA, IRF4, OVGP1, TMEM150C, MISFA, LOC100132167, GAST, XAF1, OXSM, COG7, GSTM4, KLHL12, STAMBPL1, MAEA, CCDC71L, KIN, ABHD14B, CDV3, CBX5, KBTBD6, OR2M4, MUC19,
KRR1, LRRTM2, WASF3, MTMR11, BNIP2, KIF27, GLYCTK, RDX, UTRN, CPD, SEPTIN7P2, TJP3, SLC27A1, ACSS2, MSH5, RPL37P3, KIF18A, ATP1B4, BCL2A1, OR8D4, RBM47, NEMF, MOAP1, PNPLA5, ALOX12B,
CATSPER4, NFAT5, KLK12, PSD4, ZNF473CR, PDZRN3, LOC100129831, ALG2, CRISP3, IL12A, SLC4A5, CEP68, NOTO, STARD4, JAZF1, MFSD1, TIMM17A, SIRT3, SLC13A1, RPA3, KHDRBS3, LAMA5, KIF3C, SERPINB4, JPH4,
DDX56, TPP2, FBXL5, HS2ST1, TGFB1I1, G6PD, GRAMD1B, ILK, HSD17B10, LTN1, PITPNB, OR2H1, TRIM50, HSP90B1, PARP3, FAM161B, ZER1, UBR4, ZSWIM5, PEBP1, CPA3, AEBP1, WDR97, ZNF74, MBNL3,
IFT172, SLC4A4, USP18, ANKRD19P, BPI, TSTD1, ERBIN, VAC14, PLA2G4F, FLRT3, RP1L1, LRRC49, DYNLL2, NLRP8, ODAD2, SELL, ECI2, PREX1, RAF1, SNCAIP-AS3, MAP4, STOM, REEP5, MARCHF3, SLC16A1,
PAH, SETD6, FXYD2, MRPL45, MEGF11, CNOT6L, SACS, MANBAL, SEH1L, PCSK2, SEC23A, SALL3, MRPL20, CD53, OTUD4, NAA16, MCAM, CDK3, ASB7, FAM151B, TIPARP, PHLDA2, IFIT3, A1BG-AS1, MRPS23,
CDC50B, CD99, MAP2, ORMDL3, ZNF592, CXADR, SOX3, TYROBP, DNMT3A, ZNHIT1, SMAD2, RIPK4, WNK3, PHTF2, CIBAR2, HIC2, EXOC3, HOXC10, PFN2, PSMA4, CLDND2, PER2, PURB, PSMA8, GRIA4,
COG3, INTS2, NAP1L4, CROT, COMMD9, MYO5B, ZNF695, TMEM60, SLAMF9, HTRA2, TMEM177, ASPM, RABL3, ALOX15B, POU5F1B, GLT8D1, PHF20, DALRD3, SGTA, BLMH, CYTH1, RBAK, DEFB1, HSH2D, GATA3,
ADPGK, OPHN1, ETV6, CRYBG3, RCN2, CPPED1, DOK1, SLC35D2, UPK3BL1, BAHCC1, BIRC2, CCDC38, OR2F1, FAM53B, C2orf81, GALP, RGS7, WIPI2, TTC22, PBRM1, AFTPH, PLA2G4D, DDX19A, CHMP3, MTMR9,
LOC100507053, HUS1, CHFR, HIBADH, SMAD6, KIAA0485, ZNF791, DYNC1LI1, DRG1, DNAAF9, PTPMT1, GMPR, CRYBA2, AMIGO2, H2BC15, CYP26A1, CUL1, PAEP, AMMECR1, USF1, PRMT1, PVRIG, H2AC14, CD302, KCNIP2,
PSMG2, CLASP2, ZNF501, FAAH2, TBX3, LRRC32, OTOP3, ZDHHC16, TICAM1, MYO18B, PABPC1L, DOCK3, CDC42EP1, ARL11, RESP18, CHD9, ARFGEF2, TMPRSS11F, IFITM2, MOCS2, NGF, AREG, OTOP2, WDSUB1, HSD17B7P2,
LSM12, NAA20, INSIG1, HECW2, RILPL2, TBC1D27P, LOC100506125, GDF5, MRPL47, KLHL11, ZNF778, TBC1D7, SLF1, HMMR, FGFR2, ZFX, DKK1, RBBP8, RHOJ, ENPP1, SMTNL2, DEFB126, CLPX, CFAP300, SRPRB

Decreased expression (299):
TPRKB, CEP63, CHRM4, CCDC86, PHF3, SIAE, SLU7, FBXO43, RASSF2, YTHDF3, CIAO1, TNNT1, LDB3, HPX, DTNB, WDFY3, DBF4, FADS1, LTV1, ARHGEF12, FBXO34, ARHGAP9, C9orf78, MATR3, ACVR1,
OR5A1, PLD3, TMEM81, UFM1, GOT1, CASP7, TP73, SVOPL, CHRNA5, MED14, DNAH10, HECA, TMOD1, PDE6H, ELF5, ZNF432, DNASE1, ZBTB22, DESI2, GPX5, RPL4, ARRDC4, PDS5A, EFNB2, PARP4,
PLEKHA8, GPX4, RAI2, UNC93B1, RPN2, SMC2, SCOC, BIRC5, PDK3, ZBTB1, TGFB2, NADSYN1, RBM12B, AP1G2, TIE1, PLA2G4B, LILRB4, LRRC27, SYNC, XCL1, DDX17, ZNF207, ADSL, ZNF440, RND2,
CSF2RA, RPS23, NDUFA6, CCDC40, ATP11A, GRIN2A, MORC2, ADCY1, SF1, LYPLA1, NAV3, HLX, CABP1, PPCS, CAMK4, MAPK3, SMG5, BEX1, DSCAM, TRAPPC9, LRFN1, RBM15, MAGIX, KRT8, NUDT1,
EEIG1, NOL3, XPR1, TCTA, GABRB2, OR2AG2, DUS3L, POLE4, MPV17L, STEEP1, ROBO4, SDF2, SORBS2, FABP7, WNT3, PMP2, BEST2, MEF2C, PTPRA, ZFHX4, CXCR6, LENG8, TFF1, DDX28, BLOC1S4,
SDCBP, FKBP3, NCAM1, SLC7A8, PAPPA, GFRA2, HOXD10, PPAN, SGCE, ANGPTL2, SMO, USP8, PROM1, NDUFV1, UTP23, ITGA4, PPA2, PLN, CLEC14A, PC, HSF4, KREMEN2, TUB, VAX2, PACS1,
ROR2, OR5K3, KCNMA1, PTPDC1, CFAP276, GFUS, UBE2L3, PXN, JMJD4, RASSF4, DEPDC5, PPP1R2, CALML4, ABHD1, SPDYA, RPL8, ZRANB2, SKI, NDUFB11, ERLIN1, DCT, KLK5, EAPP, GATA4, NFASC,
WTAP, NR1H2, DYRK2, LCK, SEC22A, UBA6, COQ3, RHBDD2, MB21D2, GPRASP1, SCP2, DUOX1, AUTS2, HOXA3, CCNI, FAM222A-AS1, SS18L2, TIRAP, CRYL1, ZSCAN18, PRDX3, SLC39A4, RIN2, KRT14, MED17,
TRIM24, SLIT3, KRT2, PTGER2, DACH1, MBD1, KIF21B, NUFIP1, FNTB, SMCP, MUC4, NDOR1, PITHD1, RPL35A, ATAD3A, ADK, FFAR2, TDP1, PRKG2, CBLN3, GABRP, DACT1, IL21R, ST14, BAAT,
PAK1IP1, BZW2, ZP3, IFNA4, FLNB, TBC1D30, EIF4EBP2, DNAJC14, SIRT2, REXO2, BRCA1, LGALS8, VTI1A, TMEM174, PPP2CB, MYLK, B4GALT1, VCAN, SDHA, CLU, BLZF1, RPS12, EDEM2, TOE1, SRP19,
TNFSF13B, STARD10, EPHB2, MRAS, SFXN4, MAP3K13, PLD1, SELENOI, HMBS, ZFAND2B, NID2, TBX5, BAZ2A, NARS2, CEBPZ, EFNA4, TNFRSF13B, CPT1A, SERPINI2, DSCAML1, SH2D4B, BBX, COL6A5, RNF38, PCDH20,
PPP1R13L, RPS28, SPRR2A, DCTN1, DPYSL4, CSNK2B, RSF1, LPIN3, STX4, MOV10L1, ALS2CL, H19, MGAT4B, VTA1, FAM241A, ACADS, CYP4A11, MAN1C1, PRSS45P, H1-10, KRT12, SVBP, SF3B1, ICA1
